LJP005 MCF7 24H-HG-5-113-01-10
Homo sapiens, Enrichr library LINCS L1000 Chem Pert

Set type: genes differentially expressed after treatment with a drug or compound
Resource: https://clue.io/

Up-regulated or higher (90):
CLEC2B FOSL1 TBX3 CXCL9 ITGAV ZBTB10 NUPR1 MAP1B MIR22HG MGST3 CTSB H1-2 C1R PTCH1 RNMT N4BP2L2 IGFBP5 ZNF451 BTG1 NCAM1 TPP1 AREG HERPUD1 ABHD4 FEZ1
CADM1 ABCB1 SAT1 SELENOP HLA-E SERINC1 WT1 ZNF264 MXRA7 SPRY1 GPR183 CXCL8 CHERP SMAD7 VDR PCBP2 GSDME JMJD1C RBM39 ANKRD10 FAM110B COL15A1 TOB1 OLFML2A SIK1
H2BC21 KIF3B KHDC4 GPM6B DDX3Y CXCL10 GOLGA8A RACK1 YTHDF1 RAP2A MXRA5 MEX3C MAFB TSPAN7 HLA-B MAF ATMIN IGFBP3 GADD45A RSL1D1 CTSC HCP5 CCL5 WIPF2 SFRP1
NR4A2 C1S MXI1 GAS6 IGFBP7 IGKC MAP1LC3B FOSB IGKV4-1 SNX6 INSM1 ZBTB18 HHEX ERGIC3 DIO1

Down-regulated or lower (89):
ACTR2, ADGRG2, ALCAM, APOBEC3B, ARPC1B, ATP1B1, BIRC5, CASP7, CCNB2, CCND1, CCT7, CD24, CD36, CDC25A, CDK1, CENPU, CILP, CKS1B, CLU, CSRP1, CYB5R2, CYP1B1, DAPK1, DHCR7, DLGAP5,
DPYSL2, ENO1, EPB41L2, EZH2, FABP7, FANCI, GALE, GINS2, GTF2A2, HMG20B, HMGCS1, HPGD, HSPA8, IDH2, IMPA2, INPP4B, KRT19, LBR, LMNB1, LTBP1, LTF, LXN, MCM2, MCM5, MCM6,
MCM7, MSH2, NEBL, NEFH, NIT2, NMI, NOTCH2, NPY1R, NUP37, PCLAF, PCNA, PDXK, PFKP, PGD, POLE2, PPP1R3C, PRC1, RANBP1, RPA3, RRM2, SCEL, SERPINA1, SKIC8, STAT6, STMN1,
TACSTD2, TMEM176A, TMPO, TOP2A, TPM1, TSPYL5, TUBA1A, TUBB4B, TYMS, UGDH, VRK1, YKT6, ZNF185, ZWINT
